Organism: Homo sapiens
Source: Harmonizome dataset Tahoe Therapeutics Tahoe 100M Perturbation Atlas
Set type: drug perturbation
Association: gene-drug perturbation associations by differential expression of gene following drug perturbation
Measurement: gene expression by RNA-seq

Increased expression (100):
- ITPR1 (inositol 1,4,5-trisphosphate receptor type 1)
- GRB10 (growth factor receptor bound protein 10)
- VEGFA (vascular endothelial growth factor A)
- PCBP2 (poly(rC) binding protein 2)
- SERPINE1 (serpin family E member 1)
- NAV2 (neuron navigator 2)
- RPL3 (ribosomal protein L3)
- SMAD3 (SMAD family member 3)
- CDH13 (cadherin 13)
- AKAP12 (A-kinase anchoring protein 12)
- PTPN12 (protein tyrosine phosphatase non-receptor type 12)
- TRIO (trio Rho guanine nucleotide exchange factor)
- DSCAM (DS cell adhesion molecule)
- IGFBP3 (insulin like growth factor binding protein 3)
- MCL1 (MCL1 apoptosis regulator, BCL2 family member)
- PSD3 (pleckstrin and Sec7 domain containing 3)
- CAMK1D (calcium/calmodulin dependent protein kinase ID)
- MYH9 (myosin heavy chain 9)
- MTSS1 (MTSS I-BAR domain containing 1)
- HIVEP2 (HIVEP zinc finger 2)
- RAI14 (retinoic acid induced 14)
- KCNMA1 (potassium calcium-activated channel subfamily M alpha 1)
- FN1 (fibronectin 1)
- LHFPL2 (LHFPL tetraspan subfamily member 2)
- MAP4K4 (mitogen-activated protein kinase kinase kinase kinase 4)
- AKAP13 (A-kinase anchoring protein 13)
- RICTOR (RPTOR independent companion of MTOR complex 2)
- FLNB (filamin B)
- LDHA (lactate dehydrogenase A)
- MACF1 (microtubule actin crosslinking factor 1)
- AGAP1 (ArfGAP with GTPase domain, ankyrin repeat and PH domain 1)
- FAM20C (FAM20C golgi associated secretory pathway kinase)
- APLP2 (amyloid beta precursor like protein 2)
- GOLGA4 (golgin A4)
- ADAMTS14 (ADAM metallopeptidase with thrombospondin type 1 motif 14)
- JARID2 (jumonji and AT-rich interaction domain containing 2)
- SRGAP1 (SLIT-ROBO Rho GTPase activating protein 1)
- UBA6 (ubiquitin like modifier activating enzyme 6)
- DOCK5 (dedicator of cytokinesis 5)
- NPAS2 (neuronal PAS domain protein 2)
- APBB2 (amyloid beta precursor protein binding family B member 2)
- OPTN (optineurin)
- FAM13A (family with sequence similarity 13 member A)
- PPP1R15A (protein phosphatase 1 regulatory subunit 15A)
- CPNE1 (copine 1)
- ABCA1 (ATP binding cassette subfamily A member 1)
- ESYT2 (extended synaptotagmin 2)
- HNRNPA1 (heterogeneous nuclear ribonucleoprotein A1)
- SLC5A3 (solute carrier family 5 member 3)
- GPC6 (glypican 6)
- RUNX2 (RUNX family transcription factor 2)
- APP (amyloid beta precursor protein)
- MSRB3 (methionine sulfoxide reductase B3)
- FAM107B (family with sequence similarity 107 member B)
- SIK3 (SIK family kinase 3)
- ZFC3H1 (zinc finger C3H1-type containing)
- EIF3B (eukaryotic translation initiation factor 3 subunit B)
- NRP1 (neuropilin 1)
- DAB2 (DAB adaptor protein 2)
- COPA (coat protein complex I subunit alpha)
- ITGB3 (integrin subunit beta 3)
- EEF2 (eukaryotic translation elongation factor 2)
- ANO6 (anoctamin 6)
- SYT1 (synaptotagmin 1)
- UBR5 (ubiquitin protein ligase E3 component n-recognin 5)
- KANSL1 (KAT8 regulatory NSL complex subunit 1)
- ATP13A3 (ATPase 13A3)
- FMNL2 (formin like 2)
- SEC23A (SEC23 homolog A, COPII component)
- OS9 (OS9 endoplasmic reticulum lectin)
- THBS1 (thrombospondin 1)
- ANKRD36 (ankyrin repeat domain 36)
- IGF2BP2 (insulin like growth factor 2 mRNA binding protein 2)
- HMGA2 (high mobility group AT-hook 2)
- DIP2C (DIP2 acetate--CoA ligase C (putative))
- GBE1 (1,4-alpha-glucan branching enzyme 1)
- YTHDC1 (YTH N6-methyladenosine RNA binding protein C1)
- SDK1 (sidekick cell adhesion molecule 1)
- ADD3 (adducin 3)
- GPAT3 (glycerol-3-phosphate acyltransferase 3)
- MEF2A (myocyte enhancer factor 2A)
- TNIP1 (TNFAIP3 interacting protein 1)
- OTUD7B (OTU deubiquitinase 7B)
- HDLBP (high density lipoprotein binding protein)
- PDLIM5 (PDZ and LIM domain 5)
- ITCH (itchy E3 ubiquitin protein ligase)
- IL1B (interleukin 1 beta)
- CNOT12 (CCR4-NOT transcription complex subunit 12)
- RBPJ (recombination signal binding protein for immunoglobulin kappa J region)
- LIMS1 (LIM zinc finger domain containing 1)
- COL7A1 (collagen type VII alpha 1 chain)
- ZFAND3 (zinc finger AN1-type containing 3)
- CEP250 (centrosomal protein 250)
- TP53BP1 (tumor protein p53 binding protein 1)
- EFL1 (elongation factor like GTPase 1)
- SUPT3H (SPT3 homolog, SAGA and STAGA complex component)
- UBR4 (ubiquitin protein ligase E3 component n-recognin 4)
- HIPK2 (homeodomain interacting protein kinase 2)
- PIAS2 (protein inhibitor of activated STAT 2)
- DYNC1H1 (dynein cytoplasmic 1 heavy chain 1)

Decreased expression (100):
GAPDH CD44 CD55 VIM TMSB10 LOX HSP90B1 PDE4D HSPA5 FNDC3B FTL PTGS2 SIPA1L1 NCOA7 OSMR MT2A RPLP1 COXFA4L3 CSGALNACT1 PTMA GLCCI1 KYNU IER3 HIF1A IMMP2L
EGR1 PITPNC1 STC1 RNF24 RPL35A NAMPT RPS19 EIF1 NTN4 BASP1 B2M SLC38A1 RPS8 RPL32 RPL31 RPS6 TNNC1 KSR1 ELL2 PDIA3 LOC112694756 RPL34 RAD51B INPP4B VDAC1
STAT1 RPLP2 NAP1L1 PAPPA RPL36 ARIH1 RPS24 SCD LOC102724023 GRIK5 NRG1 S100A10 RPL23 RPL12 RPLP0 ARL6IP1 PID1 TPT1 RPL28 FTH1 HMGA1 RBMS3 MX2 ASPH ANKRD28
VCL RPS25 RPS13 RPS21 COL12A1 RPS29 DNAJC1 SPIDR SERPINE2 TMEM263 SYAP1 LRP1B FNDC3A CCNI RACK1 EDIL3 RPS5 MARCKS SEMA3A HSP90AA1 PABPC1 RPL17-C18orf32 S100A6 CCSER1 RPL19

Gene list: Dihydroartemisinin_NCI-H1792
Dihydroartemisinin perturbation in NCI-H1792 cell line (Tahoe Therapeutics)
